Organism: Homo sapiens
Source: Enrichr library LINCS L1000 Chem Pert
Set type: genes differentially expressed after treatment with a drug or compound
Resource: https://clue.io/

Up-regulated or higher (129):
- AAK1 (AP2 associated kinase 1)
- AARS1 (alanyl-tRNA synthetase 1)
- ACAA2 (acetyl-CoA acyltransferase 2)
- ALDH1L1 (aldehyde dehydrogenase 1 family member L1)
- ALPK1 (alpha kinase 1)
- ANKRD12 (ankyrin repeat domain 12)
- ANXA2P1 (annexin A2 pseudogene 1)
- AP2B1 (adaptor related protein complex 2 subunit beta 1)
- APMAP (adipocyte plasma membrane associated protein)
- ARHGAP19 (Rho GTPase activating protein 19)
- ASB4 (ankyrin repeat and SOCS box containing 4)
- ATP2A3 (ATPase sarcoplasmic/endoplasmic reticulum Ca2+ transporting 3)
- BEST2 (bestrophin 2)
- BNIP3 (BCL2 interacting protein 3)
- BTN3A2 (butyrophilin subfamily 3 member A2)
- C6orf15 (chromosome 6 open reading frame 15)
- CAPN10 (calpain 10)
- CAST (calpastatin)
- CCKBR (cholecystokinin B receptor)
- CEP76 (centrosomal protein 76)
- CHD4 (chromodomain helicase DNA binding protein 4)
- COPZ1 (coat protein complex I subunit zeta 1)
- CPA2 (carboxypeptidase A2)
- CYP1A2 (cytochrome P450 family 1 subfamily A member 2)
- DBP (D-box binding PAR bZIP transcription factor)
- DCAF11 (DDB1 and CUL4 associated factor 11)
- DDB1 (damage specific DNA binding protein 1)
- DLGAP2 (DLG associated protein 2)
- DNTTIP2 (deoxynucleotidyltransferase terminal interacting protein 2)
- DOCK6 (dedicator of cytokinesis 6)
- DPT (dermatopontin)
- DUSP11 (dual specificity phosphatase 11)
- DYNC1LI2 (dynein cytoplasmic 1 light intermediate chain 2)
- EBP (EBP cholestenol delta-isomerase)
- EIF4B (eukaryotic translation initiation factor 4B)
- EPS8 (EGFR pathway substrate 8, signaling adaptor)
- FLNA (filamin A)
- GATA1 (GATA binding protein 1)
- GCM2 (GCM transcription factor 2)
- GFUS (GDP-L-fucose synthase)
- GJB3 (gap junction protein beta 3)
- GRB7 (growth factor receptor bound protein 7)
- GTPBP8 (GTP binding protein 8)
- HACL2 (2-hydroxyacyl-CoA lyase 2)
- HEMK1 (HemK methyltransferase 1, mitochondrial release factors N(5)-glutamine)
- HLA-DRA (major histocompatibility complex, class II, DR alpha)
- HUS1 (HUS1 checkpoint clamp component)
- IDH3A (isocitrate dehydrogenase (NAD(+)) 3 catalytic subunit alpha)
- IGKC (immunoglobulin kappa constant)
- IL22RA1 (interleukin 22 receptor subunit alpha 1)
- INO80B (INO80 complex subunit B)
- IPO7 (importin 7)
- IQCH (IQ motif containing H)
- IQCK (IQ motif containing K)
- ITGB1BP1 (integrin subunit beta 1 binding protein 1)
- ITGBL1 (integrin subunit beta like 1)
- JAG2 (jagged canonical Notch ligand 2)
- KAZN (kazrin, periplakin interacting protein)
- KDM4A (lysine demethylase 4A)
- KLHL9 (kelch like family member 9)
- LAP3 (leucine aminopeptidase 3)
- LILRA2 (leukocyte immunoglobulin like receptor A2)
- LMO4 (LIM domain only 4)
- MAPKBP1 (mitogen-activated protein kinase binding protein 1)
- MBNL1 (muscleblind like splicing regulator 1)
- MLEC (malectin)
- MMP2 (matrix metallopeptidase 2)
- MPZL1 (myelin protein zero like 1)
- MVB12B (multivesicular body subunit 12B)
- MYO1F (myosin IF)
- NPAS2 (neuronal PAS domain protein 2)
- NPHS1 (NPHS1 adhesion molecule, nephrin)
- NPRL3 (NPR3 like, GATOR1 complex subunit)
- NR4A2 (nuclear receptor subfamily 4 group A member 2)
- NRIP2 (nuclear receptor interacting protein 2)
- NRIP3 (nuclear receptor interacting protein 3)
- NRXN2 (neurexin 2)
- NUDT9 (nudix hydrolase 9)
- OSBPL7 (oxysterol binding protein like 7)
- P2RY14 (purinergic receptor P2Y14)
- P2RY2 (purinergic receptor P2Y2)
- POLR1HASP (POLR1H antisense, pseudogene)
- PPBP (pro-platelet basic protein)
- PPFIBP2 (PPFIB scaffold protein 2)
- PPIA (peptidylprolyl isomerase A)
- PPP6R1 (protein phosphatase 6 regulatory subunit 1)
- PRKX (protein kinase cAMP-dependent X-linked catalytic subunit)
- PSMD10 (proteasome 26S subunit, non-ATPase 10)
- PSRC1 (proline and serine rich coiled-coil 1)
- PTMA (prothymosin alpha)
- RBCK1 (RANBP2-type and C3HC4-type zinc finger containing 1)
- RBKS (ribokinase)
- RELB (RELB proto-oncogene, NF-kB subunit)
- RETSAT (retinol saturase)
- RFC5 (replication factor C subunit 5)
- RNF167 (ring finger protein 167)
- SLC19A4P (solute carrier family 19 member 4, pseudogene)
- STK17A (serine/threonine kinase 17a)
- TAF6 (TATA-box binding protein associated factor 6)
- TAPBPL (TAP binding protein like)
- TAX1BP1 (Tax1 binding protein 1)
- TCP10L3 (t-complex 10 like 3 (pseudogene))
- TGM1 (transglutaminase 1)
- TGM2 (transglutaminase 2)
- TIMP3 (TIMP metallopeptidase inhibitor 3)
- TJAP1 (tight junction associated protein 1)
- TM9SF1 (transmembrane 9 superfamily member 1)
- TNFRSF11B (TNF receptor superfamily member 11b)
- TOMM34 (translocase of outer mitochondrial membrane 34)
- TPI1 (triosephosphate isomerase 1)
- TRMT5 (tRNA methyltransferase 5)
- TRPM3 (transient receptor potential cation channel subfamily M member 3)
- VAMP1 (vesicle associated membrane protein 1)
- XK (X-linked Kx blood group antigen, Kell and VPS13A binding protein)
- YIPF1 (Yip1 domain family member 1)
- ZFAND5 (zinc finger AN1-type containing 5)
- ZNF10 (zinc finger protein 10)
- ZNF783 (zinc finger protein 783)
- ZNF839 (zinc finger protein 839)
- ZNF84 (zinc finger protein 84)
- ZNF93 (zinc finger protein 93)
- ZNHIT1 (zinc finger HIT-type containing 1)
- ZNHIT2 (zinc finger HIT-type containing 2)
- ZNHIT6 (zinc finger HIT-type containing 6)
- ZNRF4 (zinc and ring finger 4)
- ZP2 (zona pellucida glycoprotein 2)
- ZPBP (zona pellucida binding protein)
- ZRSR2 (zinc finger CCCH-type, RNA binding motif and serine/arginine rich 2)
- ZSCAN12 (zinc finger and SCAN domain containing 12)

Down-regulated or lower (52):
- ABCC3 (ATP binding cassette subfamily C member 3)
- ABHD2 (abhydrolase domain containing 2, acylglycerol lipase)
- ADD3 (adducin 3)
- AHNAK (AHNAK nucleoprotein)
- AKR1C1 (aldo-keto reductase family 1 member C1)
- ALDH6A1 (aldehyde dehydrogenase 6 family member A1)
- APEH (acylaminoacyl-peptide hydrolase)
- ARHGAP28 (Rho GTPase activating protein 28)
- ARHGAP33 (Rho GTPase activating protein 33)
- ARHGAP35 (Rho GTPase activating protein 35)
- ARHGEF7 (Rho guanine nucleotide exchange factor 7)
- ATG3 (autophagy related 3)
- ATXN7L1 (ataxin 7 like 1)
- B4GALT7 (beta-1,4-galactosyltransferase 7)
- BABAM2 (BRISC and BRCA1 A complex member 2)
- BCAT1 (branched chain amino acid transaminase 1)
- BEX4 (brain expressed X-linked 4)
- BTC (betacellulin)
- CA12 (carbonic anhydrase 12)
- CACNB1 (calcium voltage-gated channel auxiliary subunit beta 1)
- CCL18 (C-C motif chemokine ligand 18)
- CD59 (CD59 molecule (CD59 blood group))
- CENPS (centromere protein S)
- CPNE6 (copine 6)
- DSG2 (desmoglein 2)
- ENG (endoglin)
- ESRP2 (epithelial splicing regulatory protein 2)
- ESRRA (estrogen related receptor alpha)
- ESS2 (ess-2 spliceosome associated protein)
- EVA1B (eva-1 homolog B)
- FAM163A (family with sequence similarity 163 member A)
- FERMT1 (FERM domain containing kindlin 1)
- GARRE1 (granule associated Rac and RHOG effector 1)
- GOLPH3L (golgi phosphoprotein 3 like)
- GSK3A (glycogen synthase kinase 3 alpha)
- HIKESHI (heat shock protein nuclear import factor hikeshi)
- IGFBP1 (insulin like growth factor binding protein 1)
- IGFBP2 (insulin like growth factor binding protein 2)
- LINC00574 (long independently transcribed non-coding RNA 574)
- NAXD (NAD(P)HX dehydratase)
- NKAPD1 (NKAP domain containing 1)
- NRIP1 (nuclear receptor interacting protein 1)
- PIK3R3 (phosphoinositide-3-kinase regulatory subunit 3)
- PRKACA (protein kinase cAMP-activated catalytic subunit alpha)
- PUM2 (pumilio RNA binding family member 2)
- QTMAN (queuosine-tRNA mannosyltransferase)
- RAD9A (RAD9 checkpoint clamp component A)
- SLC25A16 (solute carrier family 25 member 16)
- SLC35F6 (solute carrier family 35 member F6)
- SPP1 (secreted phosphoprotein 1)
- TBP (TATA-box binding protein)
- YJU2 (YJU2 splicing factor homolog)

Gene set: CPC003 VCAP 24H-phenformin hydrochloride-10.0
